Set: CPC009 A549 6H-BRD-K72817452-10.0
Species: Homo sapiens
Database: Enrichr library LINCS L1000 Chem Pert
Set type: genes differentially expressed after treatment with a drug or compound
Resource: https://clue.io/

Up-regulated or higher (65):
ATG5, CGREF1, EIF2B4, ATP6V0E1, EHD1, ARPC2, AHNAK, ATXN10, ZNF79, ZNHIT3, CIB2, CYP1A1, CRYZ, ABHD5, ZNF787, NFKBIB, ZSCAN18, CNTFR, CDS1, CAV2, AKR1C1, ZSCAN2, C6orf62, ACTL8, APBB2,
ACTL7A, NOP14-AS1, CASP10, ELOVL6, IGHM, C3orf36, GCAT, ZNHIT2, CCDC40, CLDN7, GARRE1, DCPS, ACSL3, CCDC33, DENR, AOX1, CEMP1, ST8SIA2, ZNHIT6, ACTB, NR5A2, ARL4C, BABAM2, HADHB, CDC5L,
BLOC1S1, GPATCH8, BCL7A, CRH, PIP4K2B, KCNJ12, HESX1, ZC3H7B, ERAP1, RABEPK, CSNK1A1, DTNA, CNOT4, ZNF783, JHY

Down-regulated or lower (73):
- ITGB5 (integrin subunit beta 5)
- RREB1 (ras responsive element binding protein 1)
- ADCK2 (aarF domain containing kinase 2)
- HMOX1 (heme oxygenase 1)
- FZD9 (frizzled class receptor 9)
- RGS5 (regulator of G protein signaling 5)
- CXCR5 (C-X-C motif chemokine receptor 5)
- NPEPL1 (aminopeptidase like 1)
- IL6ST (interleukin 6 cytokine family signal transducer)
- WASHC3 (WASH complex subunit 3)
- TM9SF3 (transmembrane 9 superfamily member 3)
- GGCX (gamma-glutamyl carboxylase)
- MPP3 (MAGUK p55 scaffold protein 3)
- RFPL2 (ret finger protein like 2)
- SLC3A2 (solute carrier family 3 member 2)
- AGXT (alanine--glyoxylate aminotransferase)
- WNT7A (Wnt family member 7A)
- TBC1D9B (TBC1 domain family member 9B)
- EDA2R (ectodysplasin A2 receptor)
- PKLR (pyruvate kinase L/R)
- AMDHD2 (amidohydrolase domain containing 2)
- CD7 (CD7 molecule)
- CSF2RA (colony stimulating factor 2 receptor subunit alpha)
- COX7A2L (cytochrome c oxidase subunit 7A2 like)
- SLC27A3 (solute carrier family 27 member 3)
- NRG1 (neuregulin 1)
- BRD3OS (BRD3 opposite strand)
- GNAT1 (G protein subunit alpha transducin 1)
- CXCL11 (C-X-C motif chemokine ligand 11)
- MBTPS1 (membrane bound transcription factor peptidase, site 1)
- NRXN3 (neurexin 3)
- ABI2 (abl interactor 2)
- ARL2BP (ARF like GTPase 2 binding protein)
- RFX1 (regulatory factor X1)
- HUS1 (HUS1 checkpoint clamp component)
- NPAS1 (neuronal PAS domain protein 1)
- LIMCH1 (LIM and calponin homology domains 1)
- CXCL2 (C-X-C motif chemokine ligand 2)
- ATP6V0A2 (ATPase H+ transporting V0 subunit a2)
- NQO2 (N-ribosyldihydronicotinamide:quinone dehydrogenase 2)
- TMEM109 (transmembrane protein 109)
- IL16 (interleukin 16)
- AFF1 (ALF transcription elongation factor 1)
- ALDH3A1 (aldehyde dehydrogenase 3 family member A1)
- MFNG (MFNG O-fucosylpeptide 3-beta-N-acetylglucosaminyltransferase)
- DAP (death associated protein)
- REEP4 (receptor accessory protein 4)
- ATF5 (activating transcription factor 5)
- ASF1A (anti-silencing function 1A histone chaperone)
- PLK1 (polo like kinase 1)
- WSB2 (WD repeat and SOCS box containing 2)
- GALNT10 (polypeptide N-acetylgalactosaminyltransferase 10)
- ADARB1 (adenosine deaminase RNA specific B1)
- KLHL20 (kelch like family member 20)
- DBH (dopamine beta-hydroxylase)
- IGHM (immunoglobulin heavy constant mu)
- CHN2 (chimerin 2)
- ALDOA (aldolase, fructose-bisphosphate A)
- PLPP3 (phospholipid phosphatase 3)
- ACSBG1 (acyl-CoA synthetase bubblegum family member 1)
- BAHCC1 (BAH domain and coiled-coil containing 1)
- ABCG1 (ATP binding cassette subfamily G member 1)
- PAN2 (poly(A) specific ribonuclease subunit PAN2)
- TAX1BP1 (Tax1 binding protein 1)
- PLXNA1 (plexin A1)
- CENPS (centromere protein S)
- CASP5 (caspase 5)
- DGCR6L (DiGeorge syndrome critical region gene 6 like)
- RPL18 (ribosomal protein L18)
- IMPDH1 (inosine monophosphate dehydrogenase 1)
- API5 (apoptosis inhibitor 5)
- DPT (dermatopontin)
- COL4A3 (collagen type IV alpha 3 chain)
